# Idarubicin-4 mg/kg in Saline-Rat-Kidney-5d

Organism: Rattus norvegicus
Source: Enrichr library DrugMatrix
Set type: genes differentially expressed in rat or human cells and tissues after a compound
Resource: https://ntp.niehs.nih.gov/drugmatrix/

Up-regulated or higher (311):
Abhd14b, Abi1, Acaa2, Acat1, Add3, Adh1c, Adipor2, Adss2, Auh, Agtrap, Agxt2, Ak3, Aldh3a2, Aldh6a1, Anapc11, Apcs, Araf, Arf4, Arid2, Atp1b3, Atp5f1a, Atp5f1c, Atp5f1d, Atp5mc1, Atp5mc2,
Atp5mc3, Atp5pb, Atp5po, Atp6ap2, Atp6v1a, Atp6v1f, Bach1, Bkgd, Bmal1, Bmpr2, Bpnt1, Bri3, Brk1, Bzw1, C18h18orf32, C1galt1c1, C1qbp, Ca2, Cacybp, Calb1, Calm2, Canx, Cavin1, Cavin3, Cd48,
Cdc42, Cdc50a, Cdkn1a, Cdkn1c, Ces1c, Cfl1, Chpt1, Ciao2b, Ciapin1, Cisd1, Clcn1, Clp1, Clta, Cltrn, Cmpk1, Cnn3, Cnot7, Col4a1, Col4a5, Col6a3, Comt, Coprs, Cox7b, Cpd, Cpt1a,
Cryz, Csrp1, Cstb, Cth, Ctsc, Ctsd, Cxcl12, Cxxc5, Cycs, Dao, Dcn, Ddc, Ddx27, Ddx6, Dnpep, Dram2, Dstn, Dus1l, Dusp7, Echs1, Ednrb, Eef1b2, Egf, Eif2s2, Eif4g2,
Eif5, Emc3, Ephx2, Esd, Fbln5, Fbxo9, Fhl1, Fkbp1a, Fndc3b, Fth1, Fuom, G0s2, G6pc1, Galnt2, Gars1, Gatm, Gda, Gdi2, Gfm1, Gk, Glod5, Gpr12, Gpx2, Gpx3, Grem1,
Gspt1, Gstm1, Gtf2h5, Hadh, Hao2, HIAT1, Hibadh, Hmgb2, Hnmt, Hnrnpa1, Hpgd, Hsbp1, Id2, Idh3g, Igfbp5, Ip6k1, Irf2bpl, Isyna1, Itgb1, Itm2c, Kansl2, Klhl42, Klk1b3, Pnp, Krt7,
Lamp1, Lamtor2, Ldha, Ldhal1, Lman1, LOC120102456, LOC494529, LOC690109, Ltbp4, Ltv1, Lypla2, Lyplal1, Maf, Maf1, Mal2, Map3k12, Marchf6, Mat2b, Mccc1, Mdh2, Mgp, Mpc1, Mrpl30, Mrpl53, Mrps12,
Msl2, Mtpn, Mxd4, Ndfip1, Ndrg1, Ndufa3, Ndufaf8, Ndufb11, Ndufb5, Nedd4, Ninj1, Nnt, Nr2f6, Nrep, Nt5e, P4hb, Pabir1, Pacc1, Papss2, Park7, Pcca, Pck1, Pcolce, Pdzk1ip1, Pgam1,
Pgk1, Phlda3, Picalm, Plau, Plpbp, Plpp3, Pnpla2, Pnrc1, Ppm1b, Ppp1ca, Ppp2r1b, Prc1, Prdx1, Prdx2, Psat1, Psma6, Psmd11, Ptpn11, Ptprj, Puf60, Pxmp4, Rab11b, Rack1, Raly, Ran,
Ranbp1, Rarres2, Rbbp6, Rbbp7, Rdh16, RGD1561181, Rida, Rnf10, Rnf5, Rpl10, Rpl10a, Rpl23, Rpl6, Rps10, Rps20, Rps8, Rpsa, Rraga, Sc5d, Sdhb, Sdhd, Selenof, Selenop, Sertad2, Slc25a3,
Slc27a2, Slc38a2, Slc4a4, Slc7a9, Smim14, Snrpb, Snw1, Snx2, Snx3, Sod1, Spon1, Spp1, Spp2, Ssr2, Ssr3, Stmp1, Sub1, Tagln, Tceal9, Tcp11l2, Tff3, Tgm2, Thap4, Timm13, Timm21,
Timm23, Tmbim6, Tmed2, Tmem147, Tmem205, Tmem256, Tmem50a, Tmlhe, Tnc, Tns1, Tpm4, Tpt1, Tsc22d1, Tsc22d3, Tsc22d4, Tsen34, Tspan3, Tuba1b, Tubb4b, Tubb5, Txn1, Txnip, Uba2, Ube2b, Ube2l3,
Ubl3, Umod, Uqcrc2, Uqcrh, Vamp2, Vamp5, Vegfa, Vps29, Wls, Ybx1, Yipf4

Down-regulated or lower (289):
Entpd4 Palm2akap2 Smagp Slc17a5 Aadat Rbm39 Adamts1 Rab29 Sparc LOC100125365 Haao Gstp1 Fbxw11 Cndp1 Cisd3 Macroh2a1 Nr0b2 Pklr Mif Slc6a18 Fdx2 Ndufv2 Copb2 Eif2b4 Capn15
Ctsl Pi4ka Lrpap1 Mpp1 Lactb2 Slc22a1 Etnk1 Orai1 Thnsl2 Camk2n1 Srrm2 Rps11 Kcna2 Atp1b1 Psma4 Pbld1 Ugdh Cotl1 Skap2 Cfap141 Bcap31 Cops4 Smpd1 Serp1 Kgd4
Tmem9b Dusp3 Uckl1 Ahcy Hbs1l Enpep Ndufb7 Slc22a2 Pitpnb Rps15 Akr7a3 H1f0 Psmb7 LOC103690178 Acsm2 Ezr Gc Rufy3 Ehhadh Ankrd17 Mgll Grpel1 Nherf1 Cd74 Fahd2a
Wbp2 Gnb1 Trim35 Slpi Upb1 Cops6 Ikzf5 Eef2 Mrps9 Khk Fos Ndufs6 Ccl6 Cp Sptbn1 Arap1 Kifc1 Anapc2 Atp6v1c1 Tyrobp Gucy1b2 Tmem14c Vps51 Vps9d1 Defb1
Tln1 Gng13 Stx7 Trak1 Crym Prr14 Serpini2 Hnrnpk Ndufa5 Prss8 Xylb Prph Kdelr1 Selenbp1 Cd53 Inhbe RT1-Da Ctss Tacr1 Msrb1 Psmc1 Glul Hexa Tmem51 C1qa
Rab24 Alas2 Abcb6 Acss2 Ggh Tbca Glb1 Gnmt Mgat4b Fam98a Sgta Lyz2 Anp32e Gclc Acaa1b UGT1A6 Immt Rps6 Son Fads1 Psma5 Tm9sf2 Tln2 Hprt1 Nedd4l
Papss1 Nat8f3 Btf3 Psmb3 Cox5a Mfn2 Cdhr5 Clk4 Sostdc1 Tmem223 Psme4 RGD1564906 Mrps18b Ethe1 Psmd3 LOC100910973 Hnrnpf Dpp4 Inmt Cnpy3 Mrpl18 Hectd1 Afg3l2 Cyp2e1 Pgap6
Aspg Rhoa Slc3a1 Acta2 Alb Cd63 Grhpr Adora3 Acox1 Ibsp Ndufb8 HIST1H4B Npm1 Anapc5 Sult1c2a Odc1 Swi5 Amfr C5h1orf210 Vdac2 Urod Acadm Gsta3 Eif4a1 Rps17
Mrpl52 Vmp1 Urgcp Dek Rrp1 Stard10 Ppp2ca Kank1 Hspe1 Slc22a18 Gss Klc1 Ncbp1 Tnip1 Erp29 Rrp7a Tmem252 Ndufb10 Larp4b Sert1 Coa5 Fbxo21 Ctsh Nap1l4 Clk2
Zfp354a Dis3l Mesd Ltap1 Pttg1ip Adi1 Ak4 Timm8a1 Ppp6c Perp Lrp2 Wsb2 Cyb5a Cnot8 Galnt11 Nit1 Vdac3 Acadl Gstt3 LOC302085 Pyroxd2 Samm50 Eif2s1 Hmga2 Taldo1
Mrpl15 Pecr Tmem126a Tmem150a Espn Plcg1 Rexo4 Dgat2 Abca2 Src Tnfsf12 Spats2 Apoo Osgin1 Fgf9 Cdv3l1 Apoe Nr1h3 Slc7a12 Adam15 Acadvl Fxyd2 Sdf4 Bsg Zcchc7
Cln6 Hsd11b2 Psmc2 Kmo Cbs Hspa5 Plbd2 Mrps33 Myh9 Gsta2 Ccn2 Bag3 PTHR1 Pts
